Set: FGFR3 KD human GSE41035 sample 106
Species: Homo sapiens
Database: Enrichr library Gene Perturbations from GEO
Study: GSE41035
Set type: genes differentially expressed after knockdown, knockout, mutation or overexpression of the named gene
Resource: http://www.ncbi.nlm.nih.gov/geo/

Up-regulated or higher (291):
A1BG-AS1, ABCG2, ABCG5, ACAT2, ACSL3, ACSS2, ADH1A, ADORA2B, ALAS1, ANKRD36B, ANXA6, APOA4, ASAP1-IT2, ASPM, BCAS2, BRIX1, C16orf54, C16orf78, C17orf75, C6orf141, C7orf57, C9orf152, CA2, CCDC144BP, CCDC54,
CCL16, CCND1, CCNYL1, CCR3, CCZ1B, CDC42-IT1, CDC45, CDCA7, CGREF1, CHAC2, CLEC1B, CMSS1, COL4A1, COL4A2, COX20, CPED1, CRLS1, CTNNAL1, CYB5B, CYCS, DDX39B, DGKI, DHCR7, DLEU2, DMRTA1,
DSPP, DUSP6, EID2B, ELANE, ENC1, EPR1, ERRFI1, ETNPPL, ETV5, F2R, FABP4, FABP5, FAM111B, FAM187B, FAM3C, FAR2, FARSB, FDFT1, FDPS, FDPSP2, FGFBP1, FIGLA, FLJ36848, FLJ45482, FOSL1,
FOXL2, GADD45A, GATC, GDA, GHET1, GJB2, GJB6, GMFG, GNB4, GNL2, GNL3LP1, GPAT3, GPCPD1, GTF2H2, GTF2H2C, H2BC4, HASPIN, HDIP1, HEATR3, HMGCR, HMGCS1, HMMR-AS1, HOXD12, HPGDS, HPN,
HSD17B2, HSPA4L, IDI1, IER3, IGLC1, IGLON5, IL1RAP, IL7, INGX, INSIG1, INSL6, IQCF5, ITGA2, ITPRID2, IZUMO1, JAML, KIAA0485, KRT31, LAX1, LBR, LIF, LINC00311, LINC00566, LINC00858, LINC01082,
LINC01106, LINC01123, LIPG, LMNB1, LOC100128868, LOC100130998, LOC100134445, LOC100272216, LOC100288590, LOC100288675, LOC100505497, LOC100505685, LOC100505729, LOC100506348, LOC100506831, LOC100507153, LOC100507328, LOC100507375, LOC100507625, LOC100508797, LOC100509533, LOC101927286, LOC101928135, LOC101928324, LOC101928847,
LOC101928988, LOC142937, LOC145474, LOC200609, LOC202025, LOC284014, LOC284600, LOC339760, LOC340581, LOC400548, LOC652993, LOXL1, LPAR3, LRP8, LSS, LYAR, MALAT1, MAMDC2, MCM8, MED18, METTL2A, MGC12488, MICAL2, MMP1, MMP10,
MMP27, MORN5, MPHOSPH6, MRPL39, MRTO4, MSMO1, MT-CO1, MT-CO3, MTERF3, MTPN, NASP, NBPF9, NECTIN3-AS1, NKX2-5, NLRC5, NME1, NPIPB3, NSDHL, NT5E, NUDT4B, NUP58, ORC6, OTOS, OTUD6B, PA2G4P4,
PADI3, PANK2, PCSK9, PHF5A, PHLDA1, PIGW, PIH1D2, PIWIL1, PLAT, PMCH, PNP, POGLUT3, PPDPFL, PRAC1, PRM2, PRO1082, PRORSD1P, PRPF38B, PRPS2, PSMA7, PSMB7, PSMD14, PTPN13, PTS, RASSF3,
RBP2, RCSD1, RGPD1, RNF186, RPL39L, RRS1, RSPH10B2, RTKN2, RUSC1-AS1, RYR3, S100A2, S100A9, SCD, SCRG1, SDHAF3, SDR16C5, SGO2, SLC1A6, SLC20A1, SLC2A6, SLC8A1-AS1, SLF1, SLX4IP, SNORA21, SOX7,
SOX9, SPACA6, SPINK5, SPMIP11, SQLE, SRSF4, SRSF7, STK24-AS1, SULF2, TFPI2, TIPIN, TMEM267, TMEM47, TMPRSS12, TNFRSF10A, TPRG1, TRIM59, TRMT13, TRMT6, TSEN2, TSLIG3A, TSNAX-DISC1, TSPAN12, TSSK4, TTC13,
TTTY2, TUBB7P, TUBG1, TXN, UMODL1, UTP18, VAV1, VMP1, WDR12, WNT5A, XRCC2, ZBED6, ZFP3, ZNF479, ZNF826P, ZNG1F

Down-regulated or lower (308):
ABCA12, ADCK5, ADCY8, AGBL2, AGR3, AKAIN1, ANHX, ANKRD6, AOC1, AOX2P, ARHGAP42, ARHGEF19, ARID3A, ARSG, ASB9, ATL1, ATP1A4, ATP2B4, B3GALT5, BBOX1, BEAN1, BMP2, C11orf52, C1orf116, C1orf220,
C1orf87, C1RL, C4orf54, CBX7, CBY3, CCDC183, CCDC80, CCDC85A, CCL26, CD55, CD72, CDH1, CDNF, CEBPA, CFD, CLCA4, CLDN8, CLTRN, CLU, COL6A2, CP, CPAMD8, CRISP3, CTHRC1, CTSK,
CYB5R2, CYP1B1, CYP2J2, CYP4B1, CYP4F3, DAPK2, DAPL1, DCP1B, DHRS2, DHRS7C, DIO2-AS1, DKFZP434J0226, DPH6-DT, EFNA1, EGFL6, ELMO3, EPB41L4A-AS1, EPHA7, EPHX4, ERP27, EVA1A, F9, FAM81B, FBLN2, FGF13,
FLJ32790, FLYWCH2, FOS, FOXD4, FOXO6, FYB1, GAA, GAGE12C, GAS6-AS1, GATA6, GGT6, GHDC, GIMAP2, GKN1, GLTPD2, GPNMB, GPR34, GRN, GSAP, GSC, H1-8, H19, H2AC19, H2AC6, H2BC8,
H3C11, H4C15, HCFC1R1, HES4, HHAT, HLA-DMA, HLA-DRB3, HMCN1, HOXA5, HPGD, HSD11B2, ID1, ID2, ID4, IFI44L, IFI6, IFIT1, IGFBP2, IGSF11-AS1, IL13RA2, IRF7, IRF9, ITGB7, ITLN1, ITPR2,
JUNB, KIAA0408, KLRA1P, KRT20, LAMB2, LAMB3, LBH, LETR1, LGALS13, LINC00525, LINC00558, LINC00844, LINC00921, LINC01289, LINC03124, LMNTD2, LOC100129455, LOC100129620, LOC100287407, LOC100288911, LOC100505478, LOC100505501, LOC100505728, LOC100506019, LOC100506984,
LOC100507123, LOC100507557, LOC101927003, LOC101928043, LOC101928052, LOC101928333, LOC101928940, LOC101929524, LOC101929680, LOC153682, LOC154761, LOC403323, LOC541473, LOC653739, LOC727869, LRRK1, LURAP1L, LY96, MAB21L1, MAN1A1, MAP2, MAST1, MATN2, MCF2L-AS1, MDK,
METRNL, MGAM, MLC1, MR1, MUC15, MYCL, MYH16, NALF2, NDN, NDRG1, NEBL-AS1, NECTIN3, NID1, NRAD1, ODAD3, OLFML2A, OSR2, PACS1, PARD3-DT, PCDHB2, PCDHB7, PDCD4, PDE8B, PDZK1, PERM1,
PIK3C2B, PLAG1, PLAGL1, PLCD3, PLEKHH3, PLSCR4, PNPLA7, PNRC1, PODXL2, POFUT4, POLR2M, PPP1R14A, PPP1R3B, PRICKLE1, PRKCD, PROS1, PRTN3, PTGER4, PTX3, QPRT, RAPGEF4, RASA4B, RBM11, REG3G, RHOV,
RNASE1, RNASE4, RND1, ROBO1, SCAMP1-AS1, SCNN1B, SCNN1G, SELENOP, SELENOW, SEMA3E, SERPINB4, SERPINH1, SERTAD3, SFTPD, SH3BGRL2, SHANK1, SIGLEC5, SLC22A5, SLC5A11, SLC7A13, SLITRK2, SMAD7, SMAD9, SMCR5, SMIM1,
SNCAIP-AS3, SNCG, SNORD123, SOX12, SOX30, SPATA17, SPATA6, SPMAP1, SPMIP8, SPOCK1, ST3GAL1, ST6GALNAC1, STARD8, STATH, SULT2B1, TDRD6, TENT5D, TICAM1, TMC4, TMCC3, TMED7-TICAM2, TMEM102, TMEM139, TMEM140, TMEM255A,
TNNT1, TNP1, TPO, TRANK1, TRIM16, TRIM22, TRIM31, TSGA10, TSPAN8, UBTD1, UCP2, UPK1A, UPK3B, VSIG2, VSIR, VTCN1, WASIR1, WDR97, WIF1, WLS, WNT10A, YPEL5, ZBTB33, ZBTB41, ZFY,
ZNF155, ZNF471, ZNF524, ZNF549, ZNF581, ZNF683, ZNF750, ZSCAN31
